Organism: Homo sapiens
Source: Enrichr library LINCS L1000 Chem Pert
Set type: genes differentially expressed after treatment with a drug or compound
Resource: https://clue.io/

Up-regulated or higher (12):
- ABCE1 (ATP binding cassette subfamily E member 1)
- ALDH9A1 (aldehyde dehydrogenase 9 family member A1)
- ALDOA (aldolase, fructose-bisphosphate A)
- BMP2K (BMP2 inducible kinase)
- CLEC1B (C-type lectin domain family 1 member B)
- DSG2 (desmoglein 2)
- FKBP4 (FKBP prolyl isomerase 4)
- GABRR2 (gamma-aminobutyric acid type A receptor subunit rho2)
- HNRNPH2 (heterogeneous nuclear ribonucleoprotein H2)
- IGHM (immunoglobulin heavy constant mu)
- IL21R (interleukin 21 receptor)
- RPIA (ribose 5-phosphate isomerase A)

Down-regulated or lower (11):
- ABHD6 (abhydrolase domain containing 6, acylglycerol lipase)
- ALG12 (ALG12 alpha-1,6-mannosyltransferase)
- IGF1R (insulin like growth factor 1 receptor)
- MBNL1 (muscleblind like splicing regulator 1)
- MTCL1 (microtubule crosslinking factor 1)
- PRR5 (proline rich 5)
- SERPINA6 (serpin family A member 6)
- SNHG20 (small nucleolar RNA host gene 20)
- TRIB1 (tribbles pseudokinase 1)
- TRIB3 (tribbles pseudokinase 3)
- ZRSR2 (zinc finger CCCH-type, RNA binding motif and serine/arginine rich 2)

Gene set: CPC008 HT29 6H-ncgc00188324-02-10.0
